Organism: Homo sapiens
Source: Harmonizome dataset LINCS L1000 CMAP Signatures of Differentially Expressed Genes for Small Molecules
Set type: small molecule perturbation
Association: gene-small molecule associations by differential expression of gene following small molecule perturbation
Measurement: gene expression by L1000 assay

Increased expression (35):
1060P11.3 A2M ABCC5 CD55 CD9 COL1A1 COL3A1 DLK1 DNAJB1 EFEMP1 HSPA1A HSPA6 HSPA8 HSPH1 IFI27 IFI44L IFITM1 IGKC IGKV1-5 IGL IGLV3-19 LTBP1 LYPD1 MBP POLG2
RARRES2 RGS2 RRAD SELENOP SERPING1 TCF7L2 TCTN1 TIMP3 TRA2A TUBA1A

Decreased expression (67):
MYB, GABRP, CST1, PLOD2, PDLIM5, LDHB, RHOBTB3, HNRNPL, SRSF6, CDKN2A, E2F2, TTC39A, NTS, CAPN1, TLE1, SPP1, C6orf62, TFF1, KRT19, FHL1, LGR5, GPM6A, ZBTB18, NRCAM, OXCT1,
TSPAN7, POSTN, SERINC5, NLRP2, CA12, SFRP1, TIPARP, ARL4C, ATP1A2, IGF2BP3, SLC1A1, CEP15, TSPAN8, SYBU, PROM1, PEX11A, GALNT7, MACIR, AGR2, IKZF1, TES, TFF3, CHI3L1, NDNF, HOXA10,
S100A7, SFRP4, ALCAM, LTF, GALNT3, ADIRF, VCAN, PALLD, TPD52L1, FXYD3, NRN1, RAP2A, HGF, ELMO1, S100A8, SPINT2, CCND2

Gene list: BRD-A19500257_geldanamycin_MDAMB231_3_h_0.04_um
